# CPC010 VCAP 24H-geldanamycin-10.0

Organism: Homo sapiens
Source: Enrichr library LINCS L1000 Chem Pert
Set type: genes differentially expressed after treatment with a drug or compound
Resource: https://clue.io/

Up-regulated or higher (60):
- AQP7 (aquaporin 7)
- ZSCAN16 (zinc finger and SCAN domain containing 16)
- BFSP2 (beaded filament structural protein 2)
- ATP9A (ATPase phospholipid transporting 9A)
- DTL (denticleless E3 ubiquitin protein ligase adapter)
- SOX11 (SRY-box transcription factor 11)
- DUSP9 (dual specificity phosphatase 9)
- HAVCR1 (hepatitis A virus cellular receptor 1)
- LINC03124 (long independently transcribed non-coding RNA 3124)
- ZNHIT3 (zinc finger HIT-type containing 3)
- MAN2B1 (mannosidase alpha class 2B member 1)
- PLXNA1 (plexin A1)
- ZNF787 (zinc finger protein 787)
- DPT (dermatopontin)
- PPIL2 (peptidylprolyl isomerase like 2)
- ZNHIT1 (zinc finger HIT-type containing 1)
- ALPG (alkaline phosphatase, germ cell)
- PPP1R14B (protein phosphatase 1 regulatory inhibitor subunit 14B)
- ZNF783 (zinc finger protein 783)
- MAPKBP1 (mitogen-activated protein kinase binding protein 1)
- ZSCAN12 (zinc finger and SCAN domain containing 12)
- MELK (maternal embryonic leucine zipper kinase)
- POLG2 (DNA polymerase gamma 2, accessory subunit)
- POLD4 (DNA polymerase delta 4, accessory subunit)
- AFM (afamin)
- SPINK2 (serine peptidase inhibitor Kazal type 2)
- DAXX (death domain associated protein)
- MYLK (myosin light chain kinase)
- NRG1 (neuregulin 1)
- DTNA (dystrobrevin alpha)
- ZNF93 (zinc finger protein 93)
- ZNHIT6 (zinc finger HIT-type containing 6)
- ZNRF4 (zinc and ring finger 4)
- CHD5 (chromodomain helicase DNA binding protein 5)
- HOXA2 (homeobox A2)
- IQGAP1 (IQ motif containing GTPase activating protein 1)
- ZPBP (zona pellucida binding protein)
- ADD3 (adducin 3)
- PPIG (peptidylprolyl isomerase G)
- CALM1 (calmodulin 1)
- RITA1 (RBPJ interacting and tubulin associated 1)
- AMOT (angiomotin)
- ABCC5 (ATP binding cassette subfamily C member 5)
- ZRSR2 (zinc finger CCCH-type, RNA binding motif and serine/arginine rich 2)
- SLC3A2 (solute carrier family 3 member 2)
- DLGAP1 (DLG associated protein 1)
- ZNHIT2 (zinc finger HIT-type containing 2)
- SIKE1 (suppressor of IKBKE 1)
- FMO5 (flavin containing dimethylaniline monoxygenase 5)
- GREM1 (gremlin 1, DAN family BMP antagonist)
- ZYX (zyxin)
- KLHL21 (kelch like family member 21)
- ITIH3 (inter-alpha-trypsin inhibitor heavy chain 3)
- COA1 (cytochrome c oxidase assembly factor 1)
- ZZEF1 (zinc finger ZZ-type and EF-hand domain containing 1)
- SLC30A10 (solute carrier family 30 member 10)
- RPL18 (ribosomal protein L18)
- BMP7 (bone morphogenetic protein 7)
- HSPH1 (heat shock protein family H (Hsp110) member 1)
- LDB3 (LIM domain binding 3)

Down-regulated or lower (51):
- ASGR2 (asialoglycoprotein receptor 2)
- ATRX (ATRX chromatin remodeler)
- CD93 (CD93 molecule)
- RFX5 (regulatory factor X5)
- ATP2C1 (ATPase secretory pathway Ca2+ transporting 1)
- DGKA (diacylglycerol kinase alpha)
- NALF2 (NALCN channel auxiliary factor 2)
- CDC42 (cell division cycle 42)
- B4GALT7 (beta-1,4-galactosyltransferase 7)
- ZWILCH (zwilch kinetochore protein)
- CNOT4 (CCR4-NOT transcription complex subunit 4)
- MICALL1 (MICAL like 1)
- ITGB4 (integrin subunit beta 4)
- UBE3C (ubiquitin protein ligase E3C)
- ABHD2 (abhydrolase domain containing 2, acylglycerol lipase)
- DET1 (DET1 partner of COP1 E3 ubiquitin ligase)
- ASPH (aspartate beta-hydroxylase)
- AGK (acylglycerol kinase)
- CMA1 (chymase 1)
- ATOX1 (antioxidant 1 copper chaperone)
- CYLD (CYLD lysine 63 deubiquitinase)
- NRG1 (neuregulin 1)
- HLA-DRA (major histocompatibility complex, class II, DR alpha)
- MBNL2 (muscleblind like splicing regulator 2)
- CHMP6 (charged multivesicular body protein 6)
- EPS8L2 (EPS8 signaling adaptor L2)
- LHX2 (LIM homeobox 2)
- NUP210 (nucleoporin 210)
- CAPN2 (calpain 2)
- CASP3 (caspase 3)
- GART (phosphoribosylglycinamide formyltransferase, phosphoribosylglycinamide synthetase, phosphoribosylaminoimidazole synthetase)
- TPD52L2 (TPD52 like 2)
- ZSCAN18 (zinc finger and SCAN domain containing 18)
- IKBKE (inhibitor of nuclear factor kappa B kinase subunit epsilon)
- APOE (apolipoprotein E)
- PGRMC1 (progesterone receptor membrane component 1)
- NUDT21 (nudix hydrolase 21)
- APOC4 (apolipoprotein C4)
- BDH2 (3-hydroxybutyrate dehydrogenase 2)
- CAPG (capping actin protein, gelsolin like)
- CASP1 (caspase 1)
- HS6ST1 (heparan sulfate 6-O-sulfotransferase 1)
- ENDOU (endonuclease, poly(U) specific)
- TMEM106C (transmembrane protein 106C)
- TRIB1 (tribbles pseudokinase 1)
- KATNA1 (katanin catalytic subunit A1)
- FXYD7 (FXYD domain containing ion transport regulator 7)
- SMNDC1 (survival motor neuron domain containing 1)
- BRD3OS (BRD3 opposite strand)
- LOX (lysyl oxidase)
- NRIP1 (nuclear receptor interacting protein 1)
